Organism: Homo sapiens
Source: Harmonizome dataset PerturbAtlas Signatures of Differentially Expressed Genes for Gene Perturbations
Set type: gene perturbation
Association: gene-gene perturbation associations by differential expression of gene A following perturbation of gene B
Measurement: gene expression by RNA-seq

Increased expression (3):
NKX6-2, TXNDC11, GNPTG

Decreased expression (12):
TMPO, PHF10, PRICKLE3, INTS8, NECAB1, LRRC41, ENOSF1, KLC1, DNAH11, POLG, ARHGAP45, RAPSN

Set: Perturb_2539_KD_ZMIZ1_SRP212150
KD perturbation targeting ZMIZ1 in breast cancer cell MCF7 cell line (Study accession: SRP212150) (PerturbAtlas)
